Organism: Homo sapiens
Source: Harmonizome dataset LINCS L1000 CMAP CRISPR Knockout Consensus Signatures
Set type: gene perturbation
Association: gene-gene associations by differential expression of gene A following perturbation of gene B
Measurement: gene expression by L1000 assay

Increased expression (249):
RPS4Y1, SPRED2, COL4A5, DENND2B, BCHE, XPO7, PRF1, MAGEA3, LGR5, ACADVL, KDM5D, CD8A, ALDH1A2, SFTPB, CCL5, SVIL, CROCCP2, TBX3, HS2ST1, CNPY3, FASN, COL4A6, RPL10, MACF1, KCNN2,
MLEC, EPHB2, UBR4, SFTPA2, ELOVL5, LOC730101, TIMM22, SLC38A10, PRAME, NBL1, NPLOC4, PGGHG, IL2RB, SIDT2, PITRM1, MEIS2, PRKCA, EIF1AY, RERE, SLC47A1, PLCB3, KLK3, CD2, SNHG14, LDOC1,
MLPH, TCTA, ZNF266, AKR1B1, FANCL, PCGF2, LAPTM4B, H2AX, OGFOD3, SLIT2, TNFSF4, PAGE4, P3H2, GSTA4, TYR, SRPRA, SMTN, SPATA20, GZMA, CDC20, SPEN, ACP3, KLK2, GZMK, GREB1,
GTF3C1, LRP4, RRBP1, UBE2S, CXCL11, STUB1, ITK, CX3CR1, FAM13A, ECHDC2, PLAT, CHST2, PTCH1, IKBKE, GZMH, LGR4, NAV2, NINL, ACACA, PDZRN3, PRC1, TUG1, KANK2, ATP2B4, MAGEA12,
FOSB, BIN2, GANAB, ESYT1, RNF167, PSMD3, SPRY4, COL9A2, LGALS3BP, XCL1, LCP2, ABCF1, CXCL9, PLOD1, ADGRA2, ODC1, KCNK3, PRPF8, ABCC10, NEFH, ELP1, SRSF1, DEGS1, MZF1, AKR7A2,
DROSHA, MBOAT7, UBB, ZNF337, TRIB2, FSD1, IDO1, WWTR1, TGM2, TNKS, TNFRSF10B, NKG7, CDC42EP3, SMARCA1, ABCC1, FMO2, RSAD1, PIEZO1, FLOT1, MARS1, SUPT16H, PTCD3, MOXD1, GCLC, MAP3K4,
EPHX2, MPDZ, EXOC7, PHB2, PGC, GPATCH8, APMAP, NVL, HGS, CS, CCDC86, KCTD14, NOTCH2, VLDLR, TGFB1I1, HMG20B, SLCO1B3, DDOST, ENO2, PRMT5, ME3, RBPMS, NCKIPSD, TBCD, CD1D,
LSS, PIK3CD, MRPS2, STON1, PPME1, TYK2, SNRPA, SPG7, TRMT5, DUS1L, FHIP2B, SLC25A11, TSPAN9, CD320, BASP1, TRIM28, ADGRE1, SNRNP70, GZMB, UCKL1, HUWE1, PLXNA1, NKX2-1, RAB3B, MYCL,
CAPZB, LUC7L3, TEX261, EIF3B, CDC25B, CACNA2D2, NUP85, SIN3B, PMM2, LTBP2, CCR7, RBM23, CDK5RAP3, NCAPD3, PLOD2, ATP6AP1, TLK2, DSP, GLS, PRKD1, KDM1A, NISCH, IL27RA, SLC35E2B, G6PD,
GABBR1, NCOR2, SCGB1A1, CRTC3, LONP1, GNAO1, IRS2, PDE3B, ENTPD6, BIRC5, SEMA4C, RANBP2, MS4A6A, ILF3, FAAP100, ARFGAP2, BEX3, KLRK1, ALG8, NBAS, POLRMT, TM7SF2, ABHD2, GGA1

Decreased expression (250):
SSBP2, S100P, CA2, KRT23, ADIRF, SPINK1, KRT19, CEACAM6, NFATC3, IFI27, SELENOP, BHLHE41, FABP5, HK2, LTF, AREG, SCGB2A2, F2RL1, CRISP3, CLC, TPM4, SLPI, BLNK, CLU, HSD17B2,
PPP1R3C, TSPAN1, SCGB1D2, SOX9, S100A8, CFD, MT1X, CXCL12, CLIC5, CASP2, CAPZA2, LAMTOR3, SLC30A1, COX7B, METRN, CCNG2, FGFR3, RGCC, SERPINB5, CSTA, RBM34, EVI2A, F3, CRYAB, PFDN4,
EMP1, NPTX2, PHLDA1, TMEM70, DCN, GMFG, MT1F, S100A9, DNAJB9, XIC, GAS1, BEX4, TNFAIP6, GPRC5A, FABP4, H2AC6, CXCL14, HIGD1A, LSM5, GATM, CHI3L1, HTRA1, ANXA1, MPC1, HOXC6,
SLC1A1, DEFA4, TMT1A, MT1M, PEG3, HSBP1, GPM6B, RCAN1, CLDN10, AP3S1, MMP9, SH3YL1, RRAGD, DAXX, RTN2, ATP6V1G1, DOK5, SLN, NDUFS4, S100A14, PLEKHF2, TPPP3, THY1, PROM1, ID4,
GREM1, TNNT1, CLDN7, VAMP8, ATF3, RBM47, TCN1, MAP7, MT1E, SSBP1, CHST15, ALOX5, CD9, ADD3, TM4SF1, RAB9A, SAP30, CP, COL14A1, CYP4B1, RPS27L, ARPC3, SPRR3, RNASE1, HBB,
G0S2, SNRPG, MAP1LC3B, SLC38A1, TOB1, TSPAN13, CAMP, DEFB1, SLC2A10, FXYD3, MUC5B, TXNL1, AUTS2, LGALS4, TIMM17B, ABAT, PITX3, HOMER1, FST, PADI2, CD52, MRPL18, MS4A3, ALDOB, CSRP2,
H1-2, PELI1, SCRG1, COXFA4, PLK2, LYZ, HSPA1A, SH3BGR, ZNF165, COMP, NAMPT, FRZB, MT1H, DUSP11, SCGB2A1, EIF2S3, BIK, IFI6, BPI, MFAP5, SST, SLIRP, BUD31, TXN, CPE,
C5AR1, THBS2, BTK, TPRKB, ACYP2, GPNMB, PRSS3, TPBG, SLBP, CYP1B1, SLC31A2, SGCE, CRIP1, THBS4, CLCA4, ZNF652, EREG, COX7A2, NME5, ANXA4, KRT13, SSPN, RWDD1, NPIPB3, AKR1C3,
NPY1R, TCL1A, IL17RB, IL1RN, RBX1, TPD52L1, TMEM47, CEACAM5, ELOB, NDUFV2, LY75, SSR3, NTRK2, MGLL, ATP2B2, TMEM243, FDX1, HGF, ATP5MG, CA12, CCNH, MRPS33, MT1G, F13A1, INAVA,
BCAS1, STOM, STXBP2, TFRC, FOLR1, PRODH, RPL26L1, FPR1, CXCL8, ATP5ME, DMAC2L, DCLK1, ATP6V1H, CLEC3B, ASAH1, CFH, PTK2B, SERPINB1, HMGCS2, PPP1R16B, ACKR3, CEACAM1, MAFB, MB, LPAR1

Gene list: CXCL5
chemokine (C-X-C motif) ligand 5. This gene encodes a protein that is a member of the CXC subfamily of chemokines. Chemokines, which recruit and activate leukocytes, are classified by function (inflammatory or homeostatic) or by structure. This protein is proposed to bind the G-protein coupled receptor chemokine (C-X-C motif) receptor 2 to recruit neutrophils, to promote angiogenesis and to remodel connective tissues. This protein is thought to play a role in cancer cell proliferation, migration, and invasion. [provided by RefSeq, May 2013] (NCBI Entrez Gene Database, 6374)
Link: https://ncbi.nlm.nih.gov/gene/6374
